GSK3B KD HUMAN GSE35200 SAMPLE 212
Homo sapiens, KEA3, kinase perturbations GEO library

Content: genes that change after a single kinase is perturbed (GEO study)

Genes (305):
RPL5, DDX5, TRAPPC2L, SCD, ERGIC2, TXNDC9, PGK1, UTP11, IGFBP2, NDUFB4, CYCS, HAT1, CMTM6, MEIS3, FDPS, EIF4EBP1, ADI1, SEC61G, ATP5IF1, HSPA5, RPS25, ZFP36L2, PSMB6, NMI, SQLE,
TRMT5, GSK3B, PCNP, GLB1, SNRPG, PFN1, TOP1, SKP1, LSM7, CAT, RPS3AP5, ACAT2, SSBP1, CCT8, RNF138, RPL26P36, TM9SF2, APEX1, COX7B, EIF3E, RPS27L, AZU1, RBBP4, SMNDC1, MCM6,
SORL1, SERBP1, TIMCC, NOP10, UQCR11, BCAP31, P4HB, POM121, RPS27A, DHCR24, CCT6A, RPS17, THOC7, HSPD1, PTMAP8, LOC653972, CCT4, BMI1, TXNDC5, RGS19, SPCS1, PRDX1, SSR1, PTMA, ANP32A,
SNRPF, RPL11, SMG1P5, SATB1, CTSG, DDX18, CEBPZ, NDUFAF4, TAX1BP1, EIF2S2, RAN, HNRNPDL, GCLM, ODC1, GLO1, EAF2, RPL37, NUP153, LRRC59, PTDSS1, EBNA1BP2, YWHAB, ITGA4, DPM1, ATF4,
ATP5F1E, MIF, SNRPE, BTK, GARS1, AGPAT5, SERPINE2, GSPT1, PSMG1, MRPL3, CTSC, BAG5, TXNL1, ERH, CLNS1A, PDIA6, UQCR10, RAB5IF, HMGB2, RPL7, PDK1, HSP90AB1, DBF4, UBE2M, PPP1R14B,
LDHA, HSPA9, SNRPD2, AK2, U2AF1, PDIA3, NAA15, PRMT1, IDI1, CACYBP, TUBA1A, MRPL15, RPL30, PSMA1, TOP2B, TSPAN3, SARAF, SLIRP, SERPINB2, PABPC1, LMNB1, ALDOA, MMADHC, SERPINB1, ATP5MF,
NOP56, UBE2N, RPL36, LOC643576, CYP51A1, HIGD1A, SINHCAF, RPL9, NACA, CKS2, ILF2, CITED2, TOMM20, RPL34P27, EIF3B, ATP5PB, MRPL9, DYNC1I2, UBA3, SRP72, HSP90B1, MTHFD2, MYC, HNRNPA3, HSPE1,
ABCE1, HOXA10, RPL17, RAB6C, MLEC, ATP5PF, CLEC2B, LUC7L3, LOC730107, LYRM1, RPS6, PPIA, HSP90AA1, GSTP1, TFRC, HMGN2, FADS1, LOC652826, DHCR7, SRP9, ANKRD27, IFITM2, CS, NOC3L, EEF2,
GOLGA8EP, RPF1, SKIC8, RPS3A, B4GALT5, RPS26P25, SRM, COX5A, FDFT1, NUCB2, PPIB, RAB31, BOLA2, FAM3C, LSM6, NDUFAB1, UBE2E1, CSGALNACT2, DDX21, CHSY1, MORF4L2, PSMD6, HSPA8, COX6C, COXFA4,
NKG7, PPP3R1, RPL24, ELAVL1, SSB, RPL32, HSPH1, TDG, UQCRFS1, RPS23, GTF2A2, IDH1, PSMA6, UBL5, SRSF1, MSMO1, ELANE, SF3A3, MTERF3, TNFRSF1A, ASS1, CANX, ACADM, RSL24D1, NDUFB11,
PRICKLE4, HIRA, LOC728672, H2AZ1, CST7, DCTN6, ATP6V1G1, XPOT, PLAC8, S100A6, ATP5MC3, CCT3, DLD, TMA7, LOC728900, PFDN6, MS4A3, COX7C, UBE2V2, NAE1, SNRPD3, C1QBP, SRSF11, VDAC3, INSIG1,
EIF4H, SLC39A14, EIF4G2, BEX1, ATP5ME, PPIF, GNG10, TCERG1, FABP5P2, GET1, NAA50, SLC7A5, PDHA1, LYL1, ATP5F1B, ACSL3, EIF3H, EIF4A2, SOD1, TCP1, UBE2NL, MSN, CCL5, DYNLL1, STK26,
PSMA3, CEBPA, C8orf33, CORO1A, OLA1
